PPP1R9B
Homo sapiens, CM4AI KOLF21J CRISPRi Gene Perturbation Atlas, Harmonizome

Up-regulated genes (257):
PRR29, KLK5, TGM6, BORCS8, SLA2, COL20A1, COL11A2, BRINP2, MRPS34, IL22RA1, SLCO2B1, NT5C1B, METAP2, SREK1IP1, TSHZ1, TIGD6, MRPL57, SPMAP2L, VAV1, GNAT2, GRIN3A, GIPC3, MMP20, KLHL33, LOC124909439,
KCNMB1, CTXND1, VSIG10L2, RTN4RL1, OTOA, LIX1, TMPRSS4, QRFP, OTX2, CARD6, KLHL35, CRYGA, SERPINI2, DHRS9, LRFN4, BBS5, PLEKHS1, CRX, NRN1, MPHOSPH6, HTRA4, ZC3H11D, ALPL, RBM46, AAR2,
ATP13A3, LGALS4, OTP, SLC12A3, CFB, PSMD13, KCNS1, KLK15, CDK16, PCDHA3, ZPBP, SLC25A20, FGF9, SLC38A8, RIN1, FLYWCH2, SPDYE6, P3H1, PCDHA2, ADH1C, LARP1, MIB2, ERAS, NSUN3, NHSL2,
CEACAM6, ARMCX5-GPRASP2, SON, CHRNG, CCDC9B, LOX, STX11, DRC1, ZNF608, LOC122526780, ARTN, CCL25, SOCS6, LSP1, RBBP8NL, CAMK1G, CASQ1, CENPK, ERLEC1, WNT9B, CHRM1, APOL6, C10orf90, PHYHIPL, AKR1C2,
SLC17A8, GRIA2, SIGLEC11, TMEM82, KLHL11, PTX3, MYMK, GRM6, VMAC, ABCA8, GBA3, MUC13, CENPQ, SGCA, SLC16A8, OXER1, KLHL41, DEPDC4, PNLDC1, GIPR, TCAIM, CCDC183, CYP2S1, IFIT2, FAM167A,
SLC22A1, ACADSB, TBC1D3L, PGA5, COXFA4L2, CTXN2, BCL7B, EPB41L4B, CMTM2, CD226, CBY3, MINPP1, SLC22A9, AJM1, CLUL1, ABHD4, HSD3B7, NETO2, RCN3, PERM1, EFHB, PLEKHB2, HOXD11, DEFB124, ARHGAP27,
TAS2R5, GPR55, DQX1, PAX7, TBC1D5, FGF4, SPRR2A, COL19A1, MMP12, GALNT9, C10orf67, PCID2, SERBP1, HSP90B1, MYZAP, ZNF534, IP6K3, TAF9B, ARAP3, SFN, GZMM, NR1D1, IL12A, CELF3, NKPD1,
CITED1, OAS3, CD79B, WFDC8, OLIG1, DLK1, CMPK2, SLC22A11, IL1R2, HHIPL2, NMUR1, BBS10, SH3TC2, PRG2, APOLTP, LMOD2, ADAMTS13, CLEC18B, CTSS, SLC44A4, MLANA, MAGED4, LOXHD1, ANKRD60, CLDN5,
PDCD5, MC1R, FGF10, C4orf50, ZNF829, CD177, ALDH3B1, CEP57L1, CYP3A7, ERFL, STRA8, CCDC154, LIMA1, GUCY2D, MAGIX, LRIT3, AOC3, SYN2, TUBB8, RAD51AP2, IKZF3, HS3ST6, SPOCD1, CMC2, DEFB134,
REM2, NPIPA9, LY6L, CPLANE2, GNG8, NR0B1, EXOC3L4, PRB4, VEGFD, PRELID1, LCT, EBF2, CLEC19A, DEXI, CCDC13, MGAT4C, LCN10, EXOG, MYL11, OR2AG1, CNRIP1, SMPD1, ISLR2, ART1, ZNF503,
XCL1, MATCAP2, KCNJ15, P2RX2, KCNJ11, VSIR, OR9H1
